Organism: Homo sapiens
Source: Enrichr library Gene Perturbations from GEO
Set type: genes differentially expressed after knockdown, knockout, mutation or overexpression of the named gene
Resource: http://www.ncbi.nlm.nih.gov/geo/

Up-regulated or higher (302):
AACS, ACSS1, ADA, ADA2, ADAM17, AICDA, AKAP9, ALCAM, ALDH5A1, ANKRA2, ANKRD10, ANKRD30BL, ANKRD36BP2, ANKZF1, AOC3, APOBEC3B, APOC1P1, APOD, ARHGAP18, ARIH2OS, ARLN, ARRDC2, ATOSA, ATP8A1, BACH2,
BCR, BET1, BICD2, BIRC3, BMF, BMP7, BRD1, BRD8, BTG1, CASD1, CBLN3, CCDC68, CCNDBP1, CCNG1, CCR7, CD27, CD37, CD69, CD79B, CDC42BPB, CDK13, CDKN1B, CDKN2B-AS1, CEBPD, CEP126,
CEP128, CERK, CFAP276, CHPT1, CHST15, CLK1, CLMB, CLTCL1, COL18A1, COL9A3, CPNE2, CPTP, CRBN, CREBRF, CRTC3, CSNK1E, CSNK1G3, CTBP2, CTPS2, CXCR4, CXXC5, CYB5R2, CYS1, DAPL1, DCAF12,
DENND5A, DHTKD1, DIP2C, DNAJB2, DNMT3B, DOCK10, DOP1B, DPEP2, DUSP22, DYRK2, EFHC1, EFNA5, EGF, ELAPOR1, EPS15, ERO1B, EZR, FAM117A, FAM169A, FAM8A1, FAM9B, FBLN5, FBXO15, FBXO30, FCHO2,
FNBP1, FOXC1, FOXP1, FRAT1, FST, FZD7, GADD45A, GATAD1, GKAP1, GMFG, GNG7, GPLD1, GPM6A, GSAP, GSDME, GSE1, GSPT2, GUCA1A, H2AC6, H2AC8, HCK, HEPACAM2, HMGCL, HRK, HSH2D,
ID2, IER5, IFNA16, IFT57, IL10RA, ISG20, JAK1, KANK2, KANSL1-AS1, KANSL1L, KBTBD6, KCNJ12, KCTD7, KDM7A, KHDRBS2, KHNYN, KLF6, KLHDC2, KLHL21, KLHL24, LCAT, LDLRAD4, LHPP, LINC00518, LITAF,
LMBR1L, LRCH1, LRFN5, LRRC37A3, LRWD1, LSP1, MAD1L1, MAGEF1, MAN1A1, MAP3K1, MAP3K8, MARCKS, MEIS2, MME, MORC3, MT-ND2, MT-ND4, MT-ND5, MX2, MYLK4, NARF, NBR1, NCK2, NEAT1, NEIL1,
NIBAN1, NOL4, NOL9, NOP53, NPHP3, NT5C2, NUAK2, OAS1, ORAI2, ORC2, OSR2, OTUD1, PCDH9, PCGF5, PCMTD2, PCTP, PELI2, PGGHG, PHYH, PIK3CA, PIM1, PKIG, PLA2G15, PLCL2, PLEKHG1,
PLSCR4, PNISR, PNMA1, PNRC1, POU2AF1, PPM1L, PPP2R3B, PRKCB, PYHIN1, RAB37, RAPGEF1, RAPGEF2, RASAL1, RASSF6, RCSD1, RHOH, RIMS3, RIPOR1, RMC1, RMI2, RNF13, RNFT2, RPL22, RRAGA, RRM2B,
RSRP1, S1PR1, SAV1, SBF2, SCARNA2, SCRN1, SEPHS1, SH3TC1, SLC17A6, SLC18B1, SLC25A53, SLC2A5, SLC30A4, SLC35G3, SLC38A2, SLC6A16, SMAD1, SMAD7, SNAI2, SNHG32, SOBP, SPAG1, SQOR, ST14, ST3GAL5,
SUSD3, SYCP1, SYK, TAC1, TAGAP, TAPBPL, TBC1D9, TCL1A, TECPR1, TFPI2, TGFBR1, THEMIS2, THSD7A, TIFA, TIPE2, TMCC1, TMCC2, TMEM100, TMEM123, TNFSF10, TP53INP1, TRAF3, TRAPPC6A, TRIB2, TRIM22,
TSPAN14, TTC21A, TTC32, TTPA, TUBA1A, TXNIP, UBE2L6, UGCG, UMODL1, VN1R10P, WASF2, WDR11, YOD1, YPEL3, YPEL5, ZBTB18, ZBTB48, ZC3H12D, ZCCHC18, ZDBF2, ZFAT, ZHX2, ZNF385B, ZNF521, ZNF680,
ZSCAN16, ZSWIM6

Down-regulated or lower (298):
ABHD5, ABHD6, ACY3, AHR, ALG10, AMIGO2, ARHGEF3, ASPH, ASZ1, ATP10D, ATP1A1, BAG3, BCAT1, BCL2A1, BID, BOLA3, BPNT1, BTLA, C12orf75, C1D, C1orf220, C2orf76, C8orf33, CA8, CALR,
CAMP, CASP7, CCDC110, CCDC138, CCDC86, CCNE2, CCR6, CD180, CD22, CD48, CD72, CDC25A, CDC42EP3, CDC6, CELF2, CHCHD10, CHEK1, CLSPN, CLTRN, CMAHP, CMPK2, CMTM8, COL24A1, COQ2, CORO1A,
CORO1C, CPEB4, CPNE5, CRELD2, CREM, CTU2, CUX2, DDIT4, DDN, DENND1B, DENND5B, DFFB, DLAT, DNAJC10, DNAJC3, DOK3, DTX4, DUS3L, DUSP2, DUSP5, EAF2, EGR1, EGR2, EGR3, EMP3,
ERP44, FAM107B, FAM81A, FANCB, FARSB, FCGR2B, FCRLA, FCRLB, GALNT3, GCNT1, GFM1, GM2A, GMDS, GPR18, GPR65, GPR82, GRK5, GSR, GSTO1, GTF2F2, HELLS, HEMK2, HHEX, HIVEP3, HLA-DOB,
HMCES, HOMER3, HPDL, HPSE, HSD17B6, HSPA4L, HSPA5, HSPA9, HVCN1, ID1, IDH3A, IFI30, IL40, INPP5F, IPO11, IPO4, IRAG2, IRAK1BP1, ITGA4, ITGAL, ITGB7, JAZF1, KBTBD8, KCNJ2, KCNK12,
KIF16B, KIF3B, KMO, LACC1, LACTB2, LCK, LCOR, LCP1, LHFPL6, LINC00158, LINC00487, LINC02909, LMO2, LRRCC1, LRRK2, LRRN3, LTA, LYAR, LYPD6B, LYSMD2, MACC1, MAGOHB, MANF, MAP2K6, MAP4K3,
MAPK13, MEST, MGLL, MIMS1, MIR155HG, MLLT11, MPEG1, MRPS18C, MRTO4, MYO1G, NAPSA, NAPSB, NCBP1, NCEH1, NDUFAF4, NEK6, NLRP4, NMI, NOP16, NUP160, OXNAD1, PARM1, PDE9A, PDIA3, PDP2,
PDSS1, PGAM5, PGGT1B, PHACTR1, PHF19, PIR, PKHD1L1, PLEK, PLSCR1, PNO1, PNOC, POLR3K, PPARGC1B, PPP3R1, PRDM10, PRICKLE1, PRKCD, PSMA8, PSMB8, PSMB9, PTK2, PTPN6, PTPRCAP, QPCT, RAC2,
RALGPS2, RFESD, RGS13, RGS16, RGS18, RHOBTB2, RPL27A, RPL7L1, RPP25, RRP15, SCNN1G, SDF2L1, SEC24A, SERPINA9, SERPINI1, SETBP1, SGK1, SIT1, SLAMF1, SLC15A2, SLC16A14, SLC16A6, SLC20A2, SLC25A16, SLC25A43,
SLC31A1, SLC38A5, SLC7A11, SLC7A7, SLCO4A1, SNRPA1, SPINK2, SPRED1, SPRYD7, SRFBP1, SRGN, ST8SIA4, STK17B, STOM, STXBP5, SYNC, SYNGR2, TACC1, TCEAL4, TCEAL9, TFRC, TIMM8A, TLR1, TLR10, TLR4,
TMC8, TMCC3, TMEM138, TMEM163, TMEM185B, TMEM255A, TMEM38B, TMEM64, TNF, TNFRSF17, TNFSF9, TRMT10A, TSR1, TTC9, TUBB2A, TUBB2B, TUBG1, TXK, UBE2J1, UBXN8, UGT2B17, UNC13B, UPP1, UTP14A, UTP15,
UTP20, VEGFA, VPREB3, WDHD1, WDR4, WNT10A, WNT2, WWC3, XYLT1, ZFP69B, ZNF117, ZNF165, ZNF239, ZNF257, ZNF296, ZNF318, ZNF442, ZNF485, ZNF814, ZNF891, ZNRF2, ZNRF3, ZPBP2

Gene list: SYK druginhibition human GSE43510 sample 2020
Study: GSE43510
